# Fgf8 Osteogenic Hard Palate GSE101909 1

Organism: Mus musculus
Source: Enrichr library RNAseq Automatic GEO Signatures Mouse
Set type: genes differentially expressed between conditions of a GEO RNA-seq study

Up-regulated or higher (250):
Bcas3, Grk5, Slc30a10, Fgfrl1, C1s1, Lrrtm3, Gria3, Apod, Cygb, Medag, Rhoc, Lrrc75b, Smim3, Esrrg, Gpr141b, Fam3c, Atp8a2, Rft1, Gria2, Glce, Susd5, Zmat4, Etv1, Atp7a, Ripply1,
F2r, Atp12a, Ube2a, Gm17022, Amigo1, Jakmip2, Abcc12, Gm21596, Serpinb9, Zfp945, Slc24a2, Bhlhe22, C4b, Mlc1, Itga8, Bri3, Smarca5-ps, Tmem229a, Ncam2, Adra2c, Rps13, Fgf8, Slc39a8, Hao1, Cdc50b,
Sh3tc2, Lingo2, Tbx18, Entpd1, Casp3, Zfp955a, RP23-316L10.2, Hapln3, Inhba, Rack1, Tafa5, Gng2, Egr2, Tmem204, Rtkn2, Penk, Itga1, C2cd4d, Afg2a, Bgn, Tll2, Cap2, Grcc10, Mrap2, Spry4,
Chadl, Kcna3, B3galnt1, Tbx2, Pter, Flrt2, Sapcd2, Cnmd, Cyp27a1, Rps11, Drd2, Zfp365, Stum, Sox9, Rpl7a, Cyth3, Meox2, Htr1d, Cyp26c1, Ubash3b, Grm7, Vstm2a, Ush2a, Fam133b, Cntn3,
Ghr, Cdh6, Galnt2, Pcdhb11, Eif4e3, Minar2, Dlgap1, Gpr155, Cmtm5, Ephb1, Csmd2, Atp1a2, Rpl35, Grm8, Rasl11a, Mrps35, Adgrl3, Gm3383, C1qtnf4, Pabpc1l, Prelp, Eva1b, Zfp119a, Ptpru, Sall3,
Zfp719, Dennd2b, Egfem1, Nsa2, Pop4, Nap1l2, Slitrk3, Olfm2, Gucy1a2, Naalad2, Ptpn9, Prickle2, Etv4, C1ql3, Cbln4, Shisa2, Ccdc106, Stk32b, Dtymk, Epha7, Dll1, Mettl24, E130114P18Rik, Pam, Ahr,
Dpf3, Ntrk3, Epha3, Gm14326, Etv5, Gapdh, Prok2, Col25a1, Ptprr, Tcim, Trpc2, Metrn, Zfp563, Rims4, Piezo2, Pcdh17, Ssbp2, Id4, St6gal2, Pitpnm3, Lgr5, Cda, Galnt14, Pik3c2g, Tcf4,
Grem1, Cep85l, Gprin2, Cttnbp2, Meltf, Wsb1, Itm2a, Col9a3, Syt15, Wipf1, Ccdc85a, Lsp1, Fbxo48, Sema3e, Tmem121, Gng10, Usp51, Timp3, Id3, Gm4767, Cox4i2, Bloc1s5, Tnc, Dusp6, Mia,
C1qtnf7, Golga7b, Vwde, Slc5a7, Wasf1, Crbn, Dio2, Impa2, Unc80, Nr2f1, Mei4, Rgs2, Ptprk, Vwc2, Dpysl3, Tshz2, Prss12, Tnfaip3, Spry2, Opcml, Zfp617, Hacd4, Htr7, Rps16-ps2, 4933402D24Rik,
Pole4, Ednra, Cul1, Iigp1, Zfp867, Cdca7, Cacng5, Spred3, Pax9, Stard8, Neil3, RP23-354L15.1, Dok4, Spry1, Zfp125, Niban1, Rps16, Enpp3, Panx1, Inka1, Cul4b, Rab3b, Atoh8, Enpp1, A930033H14Rik

Down-regulated or lower (250):
1110002E22Rik, 2810459M11Rik, 3425401B19Rik, Abca8b, Abcc8, Acaa1b, Aco2, Adamts1, Adamtsl1, Adra1d, Adss1, Ak1, Ak3, Aknad1, Akr1c14, Angptl2, Anpep, Ap1b1, Ap3m1, Apeh, Arfgap3, Armc9, Asrgl1, BC021891, Bend5,
Bglap, Bhlha15, Bmf, Bmp8a, Ca8, Cacna1d, Ccdc116, Ccdc194, Ccdc61, Cd247, Cd6, Cdh17, Cdon, Cep120, Cep164, Cfap418, Cgref1, Chodl, Chst11, Chst13, Clec12a, Clec2g, Clec4a2, Cmya5, Cnnm2,
Col12a1, Cpm, Cpne5, Cpz, Cracr2a, Creld1, Cybrd1, D3Ertd751e, Def6, Dennd3, Dhrs3, Dhx16, Dync1h1, Eef2k, Eeig1, Efhd2, Eml1, Enpp5, Enpp6, Ep400, Ets2, Exd1, Fam20a, Fam81a, Fetub,
Fgf18, Fhod3, Flvcr2, Foxa2, Frmd8, Gadd45g, Gal3st2c, Gale, Galnt1, Gdf6, Gem, Gm10286, Gm5084, Gnai1, Golgb1, Gpi1, Gprc5c, Grb14, Grid2, Grin2d, Grk3, Grm4, Ngb, Gucy2f, Gys1,
Heatr5a, Hhip, Hid1, Hivep2, Hmgcll1, Hpgd, Hpse, Hspb7, Ibsp, Ift140, Il21r, Insig2, Kcna1, Kcnj4, Kcnma1, Kmt5a, Lamc3, Lgr6, Lipc, Lipi, Lmo4, Lmod1, Lox, Lpar3, Lpl,
Lrrc15, Lurap1l, Lyn, Map1a, Map3k5, Mc5r, Me2, Mecom, Mia3, Mlip, Mrtfa, Mup9, Mybpc1, Myh11, Myh8, Myo19, Naga, Ncoa1, Necab3, Neurl2, Nhsl1, Notum, Nt5dc3, Nudc, Ogn,
Omd, Optn, Osbpl10, Osbpl6, P4ha2, Padi2, Parvb, Pbxip1, Pcbd1, Pcnt, Pcsk6, Pdxk, Pdzd2, Pgam2, Pik3ap1, Pkdrej, Pla2g5, Pla2g6, Plcg2, Plekha2, Plxdc1, Plxnb2, Rbp4, Postn, Prdx6,
Pxdc1, Rab40b, Ramp1, Ranbp3l, Rasa3, Rasgrf1, Rhbdl2, Rhbdl3, Rhpn2, Ripor3, Rnpep, RP24-560O24.2, Rragd, Rras2, Ruvbl2, Scin, Sgms2, Shisa9, Slc16a10, Slc16a3, Slc16a7, Slc17a9, Slc1a5, Slc30a7, Slc35a2,
Slc35c1, Slc35d1, Slc37a2, Slc41a2, Slc44a1, Sltm, Smim14, Sned1, Snx7, Sorcs2, Sparc, Spi1, Spock3, Sptan1, Srpx2, Stc1, Steap1, Stom, Svil, Syne1, Sytl2, Tars3, Tchp, Tdrd9, Tgm2,
Thbd, Ticam1, Tmc3, Tmem176a, Tmem97, Tnfaip2, Tnni1, Trhde, Trmt1l, Tsc22d1, Ttll5, Uaca, Ubr4, Ucp2, Upf3b, Uso1, Ust, Vcp-rs, Vgll3, Vit, Wwox, Zdhhc9, Zfp467, Zfyve28, Zmiz2

Study: GSE101909
